Set: Lipopolysaccharide E. Coli O55:B5-1.25 mg/kg in Saline-Rat-Liver-3d
Species: Rattus norvegicus
Database: Enrichr library DrugMatrix
Set type: genes differentially expressed in rat or human cells and tissues after a compound
Resource: https://ntp.niehs.nih.gov/drugmatrix/

Up-regulated or higher (276):
A2m, Acox1, Acsl1, Acsl4, Acss2, Acta2, Adgre5, Adh1c, Adora3, Adss2, Agt, Aif1, Akr1c14, Akr1d1, Alad, Alb, Aldh3a2, Aldh6a1, Anapc5, Ankrd13c, Apoa1, Apoa2, Apoa5, Apobec1, Apoc1,
Arf4, Arhgdib, Atp5mc2, Atp5po, Atp6ap2, Atp6v1a, Avpr1a, Baat, Bmp1, C1qa, C1qb, C1qbp, C1qc, C2, C3, C4bpa, C4bpb, C9, Calm2, Carhsp1, Ccl5, Ccl6, Ccni, Cd14, Cd53,
Cd63, Cd74, Cdc50a, Cdh1, Cdh17, Cdk1, Ceacam1, CES5, Cfl1, Clec4a3, Clp1, Cltc, Clu, Cnn3, Cnot8, Col4a1, Cotl1, Cp, Cstb, Cth, Ctla2a, Ctsd, Cxcl12, Cxcl9, Cxxc5,
Cyb5a, Cyp1a2, Cyp2c22, Cyp51, Cyp7a1, Ddx6, Dennd5a, Dnajc9, Dpyd, Dusp7, Dynll1, Ebp, Ece1, Eif4g2, Ephx1, Erlin1, Esd, F5, Fads1, Fam237a, Fdft1, Fgfr2, Flna, Fxyd2, G0s2,
Gda, Glod5, Glul, Glyatl2, Gmfg, Gngt2, Gpnmb, Grn, Gstm1, Gstt3, Gusb, Hadh, Hck, HIAT1, HIST1H4B, Hmga2, Hmgcr, Hmgcs1, Hnrnpk, Hp, Hprt1, Hsd17b6, HSD3B, Hsd3b7, Hspa8,
Id3, Idi1, Ifngr1, Il1b, Il33, Immt, Itih3, Itih4, Itm2c, Itpa, Jchain, Kdelr2, Pnp, Kmo, Lamtor1, Lcn2, Lgals3, LOC100910973, LOC120101643, LOC120102456, LOC498277, Lrp1, Lrpprc, Lss, Ltbp4,
Lypla2, Lyve1, Lyz2, Maf, Mal2, Marchf6, Marcks, Masp1, Mdh2, Mrps12, Mrps7, Msmo1, Mvd, Mvk, Mxd4, Myh9, Ndufb11, Nedd4, Nfe2l2, Ninj1, Nlgn2, Npc2, Nr1h3, Nsdhl, Orm1,
Osgin1, Papss2, Pcbp1, Pcolce, Pecr, Pemt, Pgap6, Pgcka1, Phb2, Pla1a, Plac8, Plbd1, Plbd2, Plg, Pmvk, Pnrc1, Popdc2, Ppp1r3c, Prkd3, Prr13, Pyroxd2, Rack1, Rad23b, Rbbp7, Rdh11,
Reln, RGD1561181, RGD1565157, Rhog, Rnase4, Rnaset2, Rnf128, Rnf19a, Rps8, Rrp7a, RT1-Da, RT1-DMb, S100a9, Sc5d, Scarb1, Sdcbp, Sec11a, Selenop, Selenow, Serpina10, Serpind1, Sh3bgrl3, Shisa5, Skap2, Slc25a3,
Slc34a2, Slc38a3, Slc40a1, Slc6a13, Smpd1, Snrpel1, Snx5, Sod2, Sparc, Sptbn1, Srd5a1, Stard7, Stk10, Stmn1, Stmp1, Stt3b, Sub1, Sult1a1, Sult1e1, Sult2a1, Tacr1, Tagln2, Tcp1, Tfrc, Tgm2,
Tgoln2, Tm4sf4, Tmed7, Tmem97, Tmpo, Tpm4, Tprg1l, Tuba1b, Tubb4b, Tubb5, Txnip, Tyrobp, Uba2, Ubl3, UGT1A6, Unc93b1, Upb1, Vdac3, Vegfa, Vim, Vtn, Wdr1, Wsb2, Zfand6, Zfp36l1,
Zfp598

Down-regulated or lower (324):
Abat, Abcb6, Abcc2, Acaa1b, Acaa2, Acadl, Acadm, Acads, Acadvl, Acat1, Adhfe1, Adi1, Adtrp, Ak2, Akr1a1, Akr7a3, Alas2, Amacr, Amfr, Ang, Aox1, Apcs, Apoe, Asgr1, Asgr2,
Asic3, Aspg, Tat, Atp5f1a, Atp5f1c, Atp5mc1, Atp5mc3, Atp5pb, Azgp1, Babam2, Banf1, Bcas2, Bckdhb, Bkgd, Bola1, Bri3, Ca3, Cavin3, Cbr4, Ccdc47, Ccs, Cd302, Cdo1, Ceacam9, Cela1,
Ces1c, Churc1, Cmbl, Cmpk1, Comt, Copb2, Cope, Cops4, Cops9, Cox19, Cox7a2l, Cox7b, Cpb2, Cpt1a, Creg1, Creld2, Crem, Crot, Cycs, Cyp2c11, Cyp2c6, Cyp3a18, Cyp3a23-3a1, Dcxr, Decr1,
Depp1, Dgat2, Dhrs1, Dio1, Dnajc3, Uox, Dpys, Dynll2, Echdc2, Echs1, Eef1b2, Eef2, Eif2s2, Eif5, Emc2, Enpp2, Etfb, Ethe1, Fabp1, Fahd2a, Fbp1, Fcna, Fetub, Fgb, Fh,
Fkbp11, Fmo3, Ftcd, Fth1, G6pc1, Gamt, Gars1, Gbe1, Gc, Gcgr, Gck, Gckr, Ghdc, Gls2, Gnmt, Golga7, Gpha2, Grpel1, Gsta2, Gsta3, Guk1, Hacd2, Hal, Hao2, Herpud1,
Hhex, Hoga1, Hpn, Hrg, Hsd17b10, Hsd17b2, Hspa5, Hspb8, Hspe1, Iah1, Ibsp, Inmt, Insig2, Isca1, Isca2, Ivns1abp, Katnbl1, Kdelr1, Khk, Klf9, Klkb1, Kynu, Lage3, Lamp2, Lamtor2,
Lamtor4, Lcat, Ldha, Ldhal1, Lias, Lipc, LOC679725, LOC685548, Lsr, Lurap1l, Macrod1, Manf, Map2k5, Mat1a, Mbl1, Mcee, Mgat3, Mgst1, Micos10, Mif, Mmd2, Mpc1, Mpdu1, Mpp1, Mrpl11,
Mrpl16, Mrpl28, Mrpl30, Mrpl9, Mrps23, Mrps25, Mrps35, Mrps5, Msrb1, Mst1, Mtarc1, Mtarc2, Myd88, Naxd, Ndufa10l1, Ndufa3, Ndufa5, Ndufb10, Ndufb5, Ndufb7, Ndufb8, Ndufv2, Nedd8, Nit1, Nme3,
Nos2, Nptxr, Nrep, Nupr1, Oaf, Oas1k, Otc, Pah, Pbld1, Pccb, Pck1, Pdia3, Pdk1, Pebp1, Peli1, Perp, Pfdn1, Pfkfb1, Pgk1, Pgrmc1, Pigr, Pitpnb, Pklr, Plau, Pmpca,
Pon1, Ppa1, Ppcs, Prdx4, Prlr, Proc, Prodh2, Prph, Psma4, Psma5, Psmb3, Psmb7, Psmc2, Psmc4, Psmd13, Psmd3, Psmd4, Psme4, Psmg1, Ptgr1, Pxmp2, Qprt, Rab11a, Rab17, Rab29,
Rarres2, Rbis, Rdh16, Rdh7, Retsat, Rida, Rnls, Rpl18, Rpl23, Rpl39, Rpl6, Rps10, Rps17, Rps20, Rps3a, Samm50, Sar1b, Sars1, Sccpdh, Scp2, Sdf2l1, Sdhb, Sds, Selenbp1, Serpina3c,
Serpina3m, Serpina3n, Shfl, Slc22a7, Slc25a25, Slc27a2, Slc2a2, Slc37a4, Slc39a4, Snrnp25, Snw1, Sod1, Stac3, SULT1C1, Tbca, Timm10, Tln2, Tmed2, Tmem14c, Tmem150a, Tmem176a, Tmem205, Tmem256, Tmt1a, Tnfsf12,
Tpsb2, Tram1, Trap1, Trir, Tsc22d1, Tsku, Tst, Txn1, Txndc15, Ube2b, Ube2f, Ube2l6, Ubl4a, Ugp2, Ugt2b15, Urah, Use1, Uso1, Uxt, Vkorc1, Vmp1, Vps51, Wfdc2, Zfp354a
